Organism: Homo sapiens
Source: Harmonizome dataset Tahoe Therapeutics Tahoe 100M Perturbation Atlas
Set type: drug perturbation
Association: gene-drug perturbation associations by differential expression of gene following drug perturbation
Measurement: gene expression by RNA-seq

Increased expression (100):
HSP90AA1, RPS3, ZNF608, RPS12, RPL11, RACK1, HNRNPH1, NR2F1, NR4A3, RPL26, HSP90AB1, TMSB10, RPL3, EEF2, RPS4X, TPI1, IFI6, RPL9, RPL13A, RPL7, ID3, RPL37A, RPL18, RPL4, VCL,
RCC1, RPS17, ENO1, ISG15, RPS19, HSPA8, LOC112694756, YWHAH, B2M, RPS2, NACA, RPL12, PPP1R15A, RPL23, RPS15A, SHISA5, JUN, YBX1, NPM1, SLC25A5, ADGRG6, RPS8, PDAP1, HNRNPDL, DDX5,
SMC1A, RPL37, TOMM20, PPP1R10, SRRM2, RPL21, RPLP0, EGFR, DNAJC10, NR4A1, PSMA7, UQCRB, NEBL, TUBB4B, SRRM1, ID1, ATF4, UBR4, COX6C, MYL12A, TMED2, HSPA5, PSMA4, ZNF248, GPATCH2L,
MSH4, SSB, TMEM259, PIN4, COXFA4, SPDYA, TPM3, GPBP1, EEF1B2, MLIP, LOC102724023, RPL27, DDIT3, PPIG, CALM2, PSMD2, UBR3, WAPL, EIF4G1, KIAA1549, SNX14, STAU2, RBBP6, PSEN1, IFIT1

Decreased expression (100):
PABPC1, TENM3, RPS21, APBB2, CTNNA3, RAD51B, SCD, ACTG1, GAPDH, RPS6, SLIT2, IMMP2L, UBR5, RBPJ, RERE, ZNF292, COL5A2, CADM2, PARD3, RPLP2, ARID2, OSBPL10, NF1, RPLP1, KHDRBS1,
ACACA, WDR45B, PTK2, PHIP, ASH1L, HNRNPU, RPL28, KTN1, NUP58, EGLN1, SMYD3, PRKDC, PTMA, XPO1, PRICKLE1, PDS5A, P4HA1, TPD52, HNRNPD, ARID4B, CELF2, NR5A2, OGA, SRPK2, ADNP,
AGAP1, BMPR2, KPNB1, PRKRIP1, ZFAND3, MED13, TCF12, NCOR1, CENPF, CELF1, KDM3A, ALDH7A1, ENAH, FBXO11, IGF2BP2, NFIA, RLF, PIK3C2A, RPS15, ZMYND8, USP34, SETD5, JMJD1C, PTPRG, SOX4,
UBE2K, RPS11, TRIO, ZCCHC7, SMARCC1, MKLN1, AUTS2, SRSF4, IPO7, PDK3, ZNF638, UBE2R2, IGF2BP3, PAN3, TTC28, HELZ, MKI67, TNPO3, GLG1, MAP3K14, ATXN2, CHD7, CTNNA2, HACE1, TXNRD1

Gene set: Diammonium Glycyrrhizinate_C-33 A
Diammonium Glycyrrhizinate perturbation in C-33 A cell line (Tahoe Therapeutics)
